Set: CPC004 HCC515 24H-terfenadine-10.0
Species: Homo sapiens
Database: Enrichr library LINCS L1000 Chem Pert
Set type: genes differentially expressed after treatment with a drug or compound
Resource: https://clue.io/

Up-regulated or higher (95):
ERLIN1, BATF, HIGD2A, ATXN10, POLD4, CIZ1, CORT, CACNA1D, TALDO1, CHRDL1, STK10, KRT4, MLN, ELP4, SYNGR3, ABI2, CLPX, ZNF329, PAIP1, CTSS, LINC03124, DSG2, MELK, DICER1, DNMT3L,
AGO2, CDH3, CBFA2T2, C5, CHCHD7, ASRGL1, TBC1D1, GTF2F1, ABCA4, KIAA0753, SYK, HIGD1B, EZH1, CCL25, ARHGAP28, DSTNP2, CEP97, ATRX, AMZ2, SSBP2, ARHGEF3, HSPH1, B4GALT4, AAK1, FRS2,
DPM2, ARHGAP12, NAXD, CDK4, PAX4, CDHR1, ETV2, CAPN9, DDX18, CAPN10, CRISP1, RAP1GAP, TRIM2, CBLL1, PLCE1, ALDH1L1, CLTA, ACP1, AKR1C2, CRBN, ABL1, CEP76, CA12, DHRS7, LOXL1,
EP400, CAV2, TRIM13, ANGPT2, GTF2H2B, BET1, NOTCH1, CDC20, ESR1, GRM7, TG, TANC2, KCNMA1, COL1A1, FN1, PTK2B, CLDN7, OAT, FAM182B, CPD

Down-regulated or lower (134):
LINC00574, TSLIG2, ZNF862, CES3, CLSTN1, PTPRF, NENF, FXYD3, FAM53B, JMJD6, GFI1B, H2BC5, FERMT2, PPP1R13B, ADGRA2, ZC2HC1C, APOA1, ACTB, PCMT1, ACSBG1, AURKA, H2AC6, BAD, SACK1E, IL1B,
H2AC8, GK, RPN1, CNN3, FOLH1, GPATCH3, DUSP3, PLEKHH3, ISL1, CADM4, BCL7A, CAPN1, IKBKE, GPX7, EPB41L1, GTPBP4, FUBP1, ATP6V1D, ARSB, CCT8L2, ASB1, CNOT4, ADCK2, APRT, CHD9,
BABAM2, GABRG2, CDC16, PTPN21, CCNF, LAGE3, SLC37A4, COMMD8, ARL1, DDX27, IL1R1, CD55, FBXO5, AGGF1, TGFBR2, EED, CACNA1I, ATP6V0A1, ATP6AP2, DCAKD, DNAJC1, TRAM2, EHD2, HLA-DMA, BCL6,
ADAM3A, GPRASP3, FGFR2, GML, STAT5B, FOXJ3, AMH, ANXA3, APAF1, ADGRE3, ASTN1, H2AC4, ALAD, DOT1L, ATP8B4, CAPRIN1, ADSS2, AMD1, LSR, DEGS1, C7, CDKL5, CD47, PTPRC, PSME2,
HCN2, GUCY1A2, CETP, PLCB3, BACH1, C1orf21, GLYR1, UBE3C, PPWD1, ADAMTS7, C22orf46P, HROB, ADCY1, ANKHD1, CYP2C9, LINC01565, DAXX, AMBRA1, AAK1, DKC1, COL4A6, KHDC4, CHRNA4, CAPNS1, CIAO3,
EGFR, EID1, CALU, GNB3, COX5B, TIMM17B, CHST3, ATP5MJ, CTRL
